Organism: Rattus norvegicus
Source: Enrichr library DrugMatrix
Set type: genes differentially expressed in rat or human cells and tissues after a compound
Resource: https://ntp.niehs.nih.gov/drugmatrix/

Up-regulated or higher (303):
Aadat, Abhd8, Abtb2, Acaa2, Acadl, Acadvl, Auh, Akap4, Akr1b1, Aldh6a1, Amacr, Amfr, Ankrd13c, Anxa1, Apoa1, Arf4, Arf5, Arhgdib, Arl6ip5, Asic3, Atp1a3, Atp5f1a, Atp5f1c, Atp5mc1, Atp6v0b,
Atp6v1f, Baz1b, Bbs2, Bckdhb, Bcl7c, Brk1, Bsg, Btf3, C1h11orf58, C5h1orf174, C5h1orf210, Capg, Carhsp1, Cbr4, Ccl2, Ccn2, Cct2, Cdc50a, Cdh1, Cdkn1c, Cdo1, Chrac1, Churc1, Ciao2a, Cib1,
Cisd1, Clcnka, Cltrn, Cmbl, Col4a5, Col6a3, Cope, Cox7a2l, Cox7b, Cpeb4, Crb3, Cstb, Cxcl12, Cyp1a1, Cyp51, Dapk1, Dcn, Decr1, Defb1, Dennd6a, Dnaja2, Dnajc15, Dnajc8, Dpp7, Dus1l,
Dusp11, Dusp2, Dusp7, Eif2s2, Eif3h, Emc3, Emcn, Enpep, Erlin1, Faap24, Farsb, Fcgrt, Flna, Fmc1, Fmnl2, Fuom, Fxyd2, G0s2, Gadd45gip1, Gal, Gbe1, Gchfr, Ghdc, Glrx3, Glyatl2,
Gnb1, Gnmt, Gnpnat1, Gpha2, Gprc5c, Gpx8, Grhpr, Grpel1, Gsta2, Gsta3, Hadhb, Hccs, Hif1a, Higd2a, Hmgb1, Hopx, Hsd17b10, Hspa8, Hspe1, Ibsp, Inmt, Isyna1, Itm2c, Katnbl1, Kcna2,
Kdelr2, Kgd4, Khk, Klc4, Lage3, Lamb1, Lamtor2, Ldhal1, LOC690109, Lrpap1, Ltap1, Luc7l2, Lypla1, Lyz2, Mat2b, Mcrip2, Mdh2, Med21, Memo1, Mgat3, Mgmt, Mgp, Mif, Mpc1, Mrpl32,
Mrpl53, Mrpl9, Mrps23, Mrps5, Mrps7, Mtx2, Ncbp1, Ndfip1, Ndufb11, Ndufb8, Ndufs2, Ndufs6, Ndufv2, Nfe2l2, Nit2, Nptxr, Nrep, Nubp1, Nudt14, Nupr1, Oas1k, Oplah, Pabir1, Park7, Pdcd2,
Pdcd6ip, Pebp1, Pef1, Perp, Pfdn1, Pfdn5, Pkd2, Pklr, Pld2, Pnpt1, Ppp1ca, Ppp1r36, Ppp2cb, Prodh2, Prpf39, Prph, Prpsap2, Psma2, Psmb10, Psmb3, Psmb4, Psmb7, Psmc2, Psmd6, Psme1,
Pth2r, Ptpn7, Rai14, Ran, Rarres2, Rbis, Rbm3, Rbp1, RGD1565157, Rgr, Rhoc, Rin2, Rnf128, Rnpc3, Rpl13a, Rpl32, Rpl35a, Rpl39, Rpl6, Rps10, Rps17, Rps20, Rps3a, Rps6, Rps8,
Rpsa, Rrp7a, Rsrc2, S100a1, S100a16, S100a4, Sar1b, Scoc, Selenof, Selenoh, Selenop, Serf2, Serpini2, Sert1, Sft2d1, Shmt2, Skic8, Slc2a5, Slc7a12, Slc7a9, Slc9a3, Slco4a1, Smad5, Snn, Snrpb,
Son, Spon2, Spp2, Srsf11, Sub1, Suclg1, Sult1c2a, Taf11, Tagln2, Tarbp2, Tbca, Tff3, Tgoln2, Timm10, Tm9sf2, Tmed7, Tmem147, Tmem205, Tmem208, Tmem223, Tnc, Tnfsf12, Tpd52l1, Tpd52l2, Trap1,
Trappc6a, Trir, Trpm7, Tsc22d3, Txn1, Txndc12, Uba2, Ubl3, Umod, Uqcc2, Uqcrc2, Uqcrh, Urm1, Urod, Vegfa, Vps29, Vps51, Washc3, Wdr11, Wfdc2, Wls, Yipf1, Yipf5, Ypel3, Yrdc,
Ythdf3, Ywhae, Zfp746

Down-regulated or lower (297):
Psma4, Ctdsp1, Rpl10, Gpx3, Gstp1, Entpd4, Acp5, Fahd1, Sdcbp, Slc17a5, Slc48a1, Nlgn2, Slc3a2, Eci3, Rack1, Dhtkd1, Cnpy3, Myh9, Rtl8a, Ptpn11, Psmc1, Cops6, Plau, Smpd1, Vdac3,
Npm1, Slc19a1, Atp5mc2, Acadm, RGD1561181, Pnpla2, Eef2, Copg1, Myadm, Atp5mf, Isoc2b, Anp32a, Pgap6, Gatm, Slc25a30, Csde1, Gars1, Rad23b, Ndufaf8, Epcam, Tpt1, Ltbp4, Wsb2, Cryz, Cbs,
Slc27a2, Sypl1, Hmgn3, Pgk1, Ppif, RT1-Da, Rida, Uso1, Plpp3, Dynll2, Sod1, Rap1gap, Pkig, Rnf10, Nherf1, Mpst, Serp1, Cd63, Apoo, Nme2, Lamp1, Tln1, Slc25a10, Sdhb, Jagn1,
Cndp1, Anp32e, Bex3, Mrps16, Hnrnpa1, RGD1564906, Mpp1, Cela1, Btbd2, Atp5f1d, Canx, Hk1, Eps8, Atp5mc3, Wdfy1, Cltc, Bri3, C13h1orf115, Akap17a, Acsm2, Tubb4b, Nit1, Hrg, Pdia3, Mrfap1,
Psph, Tardbp, Cxxc5, Cotl1, Cox19, Atp5po, Slc22a2, Fbxw11, Fam120a, Pkp2, Crat, Sostdc1, Esd, Atrnl1, Mrpl15, Ddx6, Dst, Abhd17c, Dio1, Bckdk, Glod5, Stmn1, Rere, Abcc4, Dpp4,
Fbxw5, Slc25a3, Grn, Cyp2e1, Popdc2, Tuba1b, Egf, Psmc5, Pgrmc1, LOC103690178, Sumo3, Xylb, Nisch, Idh3g, Tmlhe, Rnf5, Copb2, Ethe1, Erp29, Rps19, Prkar2a, Tst, Dgkg, Espn, Phb2,
Coa5, Hmgn1, Trim28, Oxa1l, Prdx1, Smndc1, Skap2, Rab11fip5, Sgta, Ndufb5, Rbbp7, Plcg1, Cyp4a8, Calb1, Osgin1, Mrps12, Cycs, Ndufb10, Slc7a7, Gstt3, Rab29, Akr1a1, Copz1, Dpys, Atp6ap2,
Hao2, Bkgd, Selenbp1, Cd74, Cdhr5, Acss2, C1qbp, Tsc22d1, Kctd6, Rhcg, Slc6a8, Cox14, Pecr, Psmg1, C17h6orf62-ps1, Tceal9, Slc37a4, Lypla2, Cdc42, Atp5pb, Ccdc47, Ndrg1, Ctsl, Rpl10a, PTHR1,
Plpbp, Ctbp1, Camk2n1, Gclm, Hadh, Psmd2, Snx3, Sparc, Vdac2, Anpep, Wbp2, Tcp1, Pccb, Cfl1, Slc3a1, Tor1aip1, Ppp2r1b, Crtap, Acox1, Palm2akap2, Gclc, Samm50, Agxt2, Tmed9, Ggh,
Upb1, Mrpl17, Fads1, Ap2m1, Ahcy, Thada, Slc4a4, Hsbp1, Rbpms2, Igfbp5, Etnk1, Uap1l1, Cuta, Akr7a3, Fbp1, Copa, Uhrf2, Retsat, Pah, Fmo1, Rraga, Arpin, Rps15, Cisd3, Mgll,
Plpp2, Timm17a, Phpt1, Cpq, Clp1, Odc1, Taldo1, Kiaa1191, Mesd, Sf3b2, Acyp1, Pck1, Cox5a, Rbm8a, Abhd14b, Apcs, Slc22a12, Ldhb, Ugdh, Larp4b, Glmp, Tatdn2, Micos10, Rnf7, Sptbn1,
Plekhb2, Lrp2, Wdr83os, Dusp3, Pyroxd2, Minpp1, Pgam1, Haao, Slc29a3, Scnm1, Acy1, Ca3, Dctn5, Mgst1, Cbx6, Eif4g2, Ak3, Srsf5, Slc22a18, Pttg1ip, Psat1, Tmem51

Gene list: Sodium Arsenite-10 mg/kg in Saline-Rat-Kidney-1d
